Organism: Mus musculus
Source: Enrichr library Gene Perturbations from GEO
Set type: genes differentially expressed after knockdown, knockout, mutation or overexpression of the named gene
Resource: http://www.ncbi.nlm.nih.gov/geo/

Up-regulated or higher (309):
Gm5177, Mxd1, Egr2, Tmem176a, Cd81, Grina, Steap4, Lrrc26, Mknk2, Spns2, Prss27, Psapl1, Slc39a8, Bscl2, Metrnl, Rn28s1, Hebp2, Sprr2a1, Cavin1, Sik1, Ddit4, Spint2, H2bc14, Vps28, Rdh12,
Fdft1, Endou, Vasn, Gltp, Atp13a2, S100a11, Gchfr, Rnf39, Tmem45a, Gng13, H2ac23, Gm6548, Cldn3, Trp53inp2, 2900097C17RIK, Tuba8, Ifitm3, Klk10, Rpl39, Zfand6, Sult2b1, Clic3, Ndufs7, Dhcr7, Sdr9c7,
Myl12b, Fxyd3, Nectin4, Krt6a, Ly6e, Ephx3, Ech1, Selenow, Timp3, Epcam, Slc15a1, Scand1, Copz2, Eef1a1, Ehf, Hpse, Atp5mc1, H2bc3, Igfbp7, Acss2, Lcn2, Pkp1, Actb, Niban2, Tmem176b,
Tmem160, Ppl, Gm5523, Limd2, Tmem54, Rnu2-10, H3c2, Eif2s3y, Acod1, Psenen, Coro1b, Dsc1, Tmem50b, Plekhn1, Phyhd1, Ly6d, Tmsb4x, Tom1, Pycr1, Sprr2d, H2bc9, Krt17, H2ac7, Slc31a2, Mir207,
Rpl18a, Gsdma, B4galnt1, Acp3, Mvb12a, Smim14, Pmp22, Scel, Dmkn, Sdr16c6, Ypel3, Ifitm2, Efhd2, Gm6981, Mapk3, Tcn2, Scd2, Lrrn4cl, Nfe2l1, H2bc23, H2bc7, Fads2b, H3c3, Abhd17c, Slc25a39,
Rny3, Prss22, Rs5-8s1, Grhl1, Ppdpf, Ankrd1, Aldh1a3, Crabp2, Trim29, Atg13, Idh2, Pycard, Gm12070, Herpud1, Jup, Cyp4f39, Tmem254, Avpi1, Cln6, Rras, Atp1b1, Txnip, Grhl3, Cdsn, Itm2c,
Smagp, AA986860, Lypd3, Btbd3, H2ac10, Kdm5d, Parm1, Urah, Scd1, Trex2, Snora52, R3hdm4, Snord49b, Rmnd5b, Uba52, Pgap2, HIST1H2AP, Cat, Ctsd, Rps5, Cpm, Gsto1, Cd99, Them5, Moxd1,
Tlcd3a, Sema3f, Emp2, Pof1b, Ucp2, H3c13, Elovl4, Sprr2a2, Rmrp, Gm10481, Gm5617, Mvd, Tent5b, Cbr2, Rnh1, Tspan14, Gdpd1, Rnase1, Slc44a2, Asprv1, Wbp2, Pglyrp3, Rhog, Septin5, Vdr,
Gm10548, Rpl34-ps1, Cnfn, Snord57, Snord32a, Pld3, Reep4, Tex264, Mt2, Rab25, Gstp1, Dhcr24, H3c10, Il36rn, Cited2, Xbp1, Ndrg2, Gnb2, Krt23, Mpzl2, Tapbp, Paqr8, Calr, Smpdl3a, H2bc13,
Spint1, D17H6S56E-5, Aldh3b3, Pdzk1ip1, Arf5, H3c14, Adgrg1, Aldh3b2, Pthlh, Nt5dc2, Nabp1, Zfp750, Psca, Irak3, Fabp5, Cst3, Bbln, H4c14, Krtdap, Krt80, Acat2, Pcdh1, Ndufaf3, Plbd1, Hpgd,
Lgals3, Cldn23, Jund, H4c16, Acer1, Il17rc, Ddx3y, Crct1, Nipal4, Nupr1, Etfb, Cdk2ap2, Krt6b, Ftl1, B2m, Ptk6, Ly6g6c, Pacsin3, Glrx, Atp6-ps, Slc5a1, Fth1, Arrdc4, Ero1a, Tmprss13,
Snord82, P2rx2, Gapdh, Gne, Rpl18, Reep6, Ndufs8, Mir692-1, Arg1, Muc15, Tmem134, AY036118, H3c6, Lratd1, Vat1, Cd68, Ly6a, Plin3, Hspb1, Terc, H3c11, Hopx, Timp2, Rab4b, Plcd1,
Mal2, Sdf2l1, Lypd5, Duoxa1, Krt78, Porcn, Slc6a9, Fut2, Atp5f1d

Down-regulated or lower (291):
Abce1, Afdn, Agpat2, Ahnak, Aif1l, Akap12, Alg10, Anln, Anxa3, Api5, Atf3, Atic, Bcl10, Bnip3l, Cacybp, Calm4, Camsap2, Capn2, Caprin1, Capza1, Cav1, Ccn1, Ccna2, Ccnd1, Ccnd2,
Ccng1, Cct5, Cct6a, Cct8, Cd44, Cdk6, Cers2, Ces2g, Cfdp1, Chic2, Cks2, Cldn6, Col17a1, Cpa4, Cse1l, Csnk2a2, Cxcl1, Cxcl2, Cxcl3, Dctd, Ddb1, Ddx21, Ddx47, Defb3, Defb6,
Dek, Dhrs9, Dhx15, Dhx9, Dpysl2, Dusp1, Dusp10, Dusp14, Dusp5, Dusp6, Dynlt1a, Ecm1, Eef1e1, Eftud2, Ei24, Eif2s1, Eif2s3x, Eif3a, Eif3b, Eif3j2, Eif4h, Eif5, Enah, Epgn, Exosc1,
Ezh2, F3, Fat1, Flnb, Flrt2, Fst, Fubp1, Gadd45b, Gart, Glul, Gm15466, Gm3579, Gm5643, Gpr137b, Gprc5a, Gtpbp4, H19, H1f1, Hbegf, Hdgf, Hmga2, Hmgn2, Hnrnpa1, Hnrnpa3, Hnrnpk,
Hnrnpu, Hsp90aa1, Hsp90ab1, Hspa4, Hspa8, Hspa9, Hspd1, Hspe1, Huwe1, Iars1, Ier3, Ifi202b, Il1a, Il24, Inhba, Itga2, Itga3, Itga6, Itgav, Itgb4, Jpt2, Klf6, Kpna2, Kpnb1, Krt18,
Krt7, Krt75, Lamc2, Lce1a1, Lce1c, Lce1e, Lce1g, Lce3b, Lce3c, Ldha, Lims2, Llph, Lrrc8c, Macf1, Malat1, Map2k3, Map4k5, Mapk1ip1l, Mat2a, Mbnl1, Mdm2, Mex3c, Mir719, Msn, Mybbp1a,
Naa50, Natd1, Ncbp1, Ndrg1, Nfe2l2, Ngf, Nid1, Nifk, Myc, Nop16, Nop56, Nop58, Notch1, Nploc4, Npm1, Nppb, Nucks1, Nucleolin, Nup153, Odc1, Orc6, Oser1, Ost4, Otud4, Pa2g4,
Pabpc1, Pak2, Papola, Pcna, Pdpn, Pds5a, Pgk1, Phlda1, Plk2, Polr1b, Ppa1, Ppbp, Ppid, Ppp1cc, Ppp2ca, Prep, Prkci, Prl2a1, Prl2c3, Prl2c5, Prl7b1, Prl8a1, Prl8a9, Prmt5, Prnd,
Prpf8, Prrc2c, Prrg4, Cap1, Psmb3, Psmb7, Psmd1, Psmd14, Psmd2, Psme3, Ptgs2, Ptma, Pxdc1, Rai14, Ranbp1, Rap1b, Raph1, Rars1, Rbm3, Rpf1, Rpl23, Rpl4, Rpl6, Rpl7l1, Rpp38,
Rps20, Rps7, Rras2, Rrm1, Rrm2, Rrn3, Rsl1d1, Rsu1, S100a6, S100a7a, S100a8, Scarna13, Sema3c, Septin11, Serinc1, Serpinb10, Serpinb2, Serpinb5, Set, Sf3b3, Sh3bgrl2, Slc12a2, Slc20a1, Slc38a2, Slc6a14,
Snai2, Snord14d, Snrpd3, Snu13, Sparc, Sprr1b, Sprr2e, Sprr2f, Sprr2g, Sprr2i, Srm, Srrm2, Srsf2, Suz12, Tead1, Tent4b, Tgif1, Thbs1, Thoc3, Tinagl1, Tm4sf1, Tm9sf3, Tmem131, Tmem184b, Tnfsf15,
Tns4, Top1, Tpm4, Tra2b, Trp53, Tslp, Tsr1, Txndc17, Utp4, Vim, Wdr36, Wdr43, Wdr77, Wnk1, Xpo1, Zfand2a

Gene set: Ovol1 KO mouse GSE55072 sample 2617
Study: GSE55072
